CPC005 A375 24H-ly-294002-10.0
Homo sapiens, Enrichr library LINCS L1000 Chem Pert

Set type: genes differentially expressed after treatment with a drug or compound
Resource: https://clue.io/

Up-regulated or higher (108):
- ABCC8 (ATP binding cassette subfamily C member 8)
- ADRA1A (adrenoceptor alpha 1A)
- AKR1C3 (aldo-keto reductase family 1 member C3)
- ALDH3A2 (aldehyde dehydrogenase 3 family member A2)
- ALDH4A1 (aldehyde dehydrogenase 4 family member A1)
- ALG8 (ALG8 alpha-1,3-glucosyltransferase)
- ALMS1 (ALMS1 centrosome and basal body associated protein)
- ANAPC5 (anaphase promoting complex subunit 5)
- ANK1 (ankyrin 1)
- ANXA2P2 (annexin A2 pseudogene 2)
- AOX1 (aldehyde oxidase 1)
- AP3S2 (adaptor related protein complex 3 subunit sigma 2)
- APAF1 (apoptotic peptidase activating factor 1)
- APEX1 (apurinic/apyrimidinic endodeoxyribonuclease 1)
- APMAP (adipocyte plasma membrane associated protein)
- APOE (apolipoprotein E)
- AQP1 (aquaporin 1 (Colton blood group))
- ARFGAP1 (ARF GTPase activating protein 1)
- ARHGAP12 (Rho GTPase activating protein 12)
- ARHGAP19 (Rho GTPase activating protein 19)
- ARHGAP22 (Rho GTPase activating protein 22)
- ARHGAP33 (Rho GTPase activating protein 33)
- ARHGAP35 (Rho GTPase activating protein 35)
- ARHGEF17 (Rho guanine nucleotide exchange factor 17)
- ARID4B (AT-rich interaction domain 4B)
- ASPN (asporin)
- ATP5MJ (ATP synthase membrane subunit j)
- ATP5PO (ATP synthase peripheral stalk subunit OSCP)
- BAHCC1 (BAH domain and coiled-coil containing 1)
- BCKDHB (branched chain keto acid dehydrogenase E1 subunit beta)
- BRD3OS (BRD3 opposite strand)
- C2CD2L (C2CD2 like)
- CACNA1I (calcium voltage-gated channel subunit alpha1 I)
- CALM1 (calmodulin 1)
- CARD10 (caspase recruitment domain family member 10)
- CAST (calpastatin)
- CCDC85B (coiled-coil domain containing 85B)
- CD8B (CD8 subunit beta)
- CDC14B (cell division cycle 14B)
- CEP76 (centrosomal protein 76)
- COMMD4 (COMM domain containing 4)
- COX7C (cytochrome c oxidase subunit 7C)
- CPA2 (carboxypeptidase A2)
- CRYGB (crystallin gamma B)
- CRYGC (crystallin gamma C)
- CTRB2 (chymotrypsinogen B2)
- CYLD (CYLD lysine 63 deubiquitinase)
- CYP39A1 (cytochrome P450 family 39 subfamily A member 1)
- DICER1 (dicer 1, ribonuclease III)
- DPF2 (double PHD fingers 2)
- EFCAB11 (EF-hand calcium binding domain 11)
- EHD1 (EH domain containing 1)
- EIF1AX (eukaryotic translation initiation factor 1A X-linked)
- EN1 (engrailed homeobox 1)
- EPAS1 (endothelial PAS domain protein 1)
- EPHX2 (epoxide hydrolase 2)
- EPS15 (epidermal growth factor receptor pathway substrate 15)
- FADS1 (fatty acid desaturase 1)
- FER (FER tyrosine kinase)
- GABRA6 (gamma-aminobutyric acid type A receptor subunit alpha6)
- GAPDH (glyceraldehyde-3-phosphate dehydrogenase)
- GZMM (granzyme M)
- HESX1 (HESX homeobox 1)
- HMOX1 (heme oxygenase 1)
- HOOK2 (hook microtubule tethering protein 2)
- HSPA13 (heat shock protein family A (Hsp70) member 13)
- IER3 (immediate early response 3)
- IGF1R (insulin like growth factor 1 receptor)
- IL16 (interleukin 16)
- IMPDH1 (inosine monophosphate dehydrogenase 1)
- ITCH (itchy E3 ubiquitin protein ligase)
- ITGA7 (integrin subunit alpha 7)
- ITGA8 (integrin subunit alpha 8)
- ITGB3 (integrin subunit beta 3)
- JPT2 (Jupiter microtubule associated homolog 2)
- KCND3 (potassium voltage-gated channel subfamily D member 3)
- KCNJ3 (potassium inwardly rectifying channel subfamily J member 3)
- KIR2DS2 (killer cell immunoglobulin like receptor, two Ig domains and short cytoplasmic tail 2)
- KLHL26 (kelch like family member 26)
- LDLRAP1 (low density lipoprotein receptor adaptor protein 1)
- LHCGR (luteinizing hormone/choriogonadotropin receptor)
- MTCL1 (microtubule crosslinking factor 1)
- NABP1 (nucleic acid binding protein 1)
- NAP1L1 (nucleosome assembly protein 1 like 1)
- NCKAP1 (NCK associated protein 1)
- NPY4R (neuropeptide Y receptor Y4)
- NRXN3 (neurexin 3)
- OXA1L (OXA1L mitochondrial inner membrane insertase)
- P4HA2 (prolyl 4-hydroxylase subunit alpha 2)
- PPFIBP2 (PPFIB scaffold protein 2)
- PPIA (peptidylprolyl isomerase A)
- PRPF18 (pre-mRNA processing factor 18)
- PSTPIP2 (proline-serine-threonine phosphatase interacting protein 2)
- PTMA (prothymosin alpha)
- SGCB (sarcoglycan beta)
- SIGLEC8 (sialic acid binding Ig like lectin 8)
- SPICE1 (spindle and centriole associated protein 1)
- SPIDR (scaffold protein involved in DNA repair)
- TALDO1 (transaldolase 1)
- TANC2 (tetratricopeptide repeat, ankyrin repeat and coiled-coil containing 2)
- TAPBPL (TAP binding protein like)
- TAX1BP1 (Tax1 binding protein 1)
- UCP3 (uncoupling protein 3)
- WDR83OS (WD repeat domain 83 opposite strand)
- ZNF79 (zinc finger protein 79)
- ZNHIT2 (zinc finger HIT-type containing 2)
- ZNHIT3 (zinc finger HIT-type containing 3)
- ZNHIT6 (zinc finger HIT-type containing 6)

Down-regulated or lower (43):
- FAM184A (family with sequence similarity 184 member A)
- ADGRB1 (adhesion G protein-coupled receptor B1)
- HLF (HLF transcription factor, PAR bZIP family member)
- CCHCR1 (coiled-coil alpha-helical rod protein 1)
- CACNB1 (calcium voltage-gated channel auxiliary subunit beta 1)
- CEP135 (centrosomal protein 135)
- MAN2B1 (mannosidase alpha class 2B member 1)
- EGFR (epidermal growth factor receptor)
- TERF2IP (TERF2 interacting protein)
- HLTF (helicase like transcription factor)
- AAGAB (alpha and gamma adaptin binding protein)
- TCEA2 (transcription elongation factor A2)
- AP1M2 (adaptor related protein complex 1 subunit mu 2)
- ACSBG1 (acyl-CoA synthetase bubblegum family member 1)
- CCNC (cyclin C)
- LYRM1 (LYR motif containing 1)
- BABAM2 (BRISC and BRCA1 A complex member 2)
- ADD3 (adducin 3)
- CDH4 (cadherin 4)
- GATA3 (GATA binding protein 3)
- GMNN (geminin DNA replication inhibitor)
- SGF29 (SAGA complex associated factor 29)
- DBI (diazepam binding inhibitor, acyl-CoA binding protein)
- DNAJC9 (DnaJ heat shock protein family (Hsp40) member C9)
- ADRB3 (adrenoceptor beta 3)
- ARRB2 (arrestin beta 2)
- PTGER4 (prostaglandin E receptor 4)
- GMIP (GEM interacting protein)
- GP9 (glycoprotein IX platelet)
- CPOX (coproporphyrinogen oxidase)
- DHRS2 (dehydrogenase/reductase 2)
- GHR (growth hormone receptor)
- FOSL1 (FOS like 1, AP-1 transcription factor subunit)
- ASGR1 (asialoglycoprotein receptor 1)
- EED (embryonic ectoderm development)
- DDR1 (discoidin domain receptor tyrosine kinase 1)
- CDK2 (cyclin dependent kinase 2)
- COL4A3 (collagen type IV alpha 3 chain)
- ADCY2 (adenylate cyclase 2)
- PCM1 (pericentriolar material 1)
- CD47 (CD47 molecule)
- CPNE6 (copine 6)
- H3C11 (H3 clustered histone 11)
